Set: CPC006 WSUDLCL2 6H-b675700.cdx-0.04
Species: Homo sapiens
Database: Enrichr library LINCS L1000 Chem Pert
Set type: genes differentially expressed after treatment with a drug or compound
Resource: https://clue.io/

Up-regulated or higher (85):
OAS1, CALHM2, CLOCK, AMZ2, KDM4C, NTRK2, NPAS2, ZNF586, TCP11L1, HNF4G, INVS, COPS8, DYNLT3, MYO1F, IL6ST, ZBTB3, TNFAIP8, ASRGL1, CHN1, BTD, CNTNAP2, EPOR, NR0B2, ENSA, CEP68,
DR1, CDH3, CLU, CDHR1, KSR1, PKP3, LOXL1, FRMPD1, PDE4DIP, ABCD3, ADH5, PATJ, POU3F2, HES1, TFDP2, CAPN11, SMYD3, CTRB2, CHAC1, PLEKHH3, PRY, TAPBPL, CPD, MELK, DDR2,
RITA1, CFH, DICER1, KRT12, IGHM, PHGDH, COQ8A, NR0B1, MIA2, PEA15, PLCE1, THRA, IDUA, BNC2, TBC1D1, DTL, CAPN1, CDC27, ADCYAP1, ERLIN1, BMP15, ASIC2, AKAP13, PRL, TRIM13,
HSPH1, SPICE1, TRIB3, JMJD7, ACSBG1, JPT2, SMC1A, MVB12B, DUSP26, IGF2R

Down-regulated or lower (70):
- ABLIM1 (actin binding LIM protein 1)
- ADGRE5 (adhesion G protein-coupled receptor E5)
- AMBN (ameloblastin)
- APMAP (adipocyte plasma membrane associated protein)
- APRT (adenine phosphoribosyltransferase)
- ARID3B (AT-rich interaction domain 3B)
- ARL6IP4 (ARF like GTPase 6 interacting protein 4)
- ATF4 (activating transcription factor 4)
- ATP2C1 (ATPase secretory pathway Ca2+ transporting 1)
- ATXN2L (ataxin 2 like)
- BAIAP2 (BAR/IMD domain containing adaptor protein 2)
- CCDC33 (coiled-coil domain containing 33)
- CD59 (CD59 molecule (CD59 blood group))
- CD82 (CD82 molecule)
- CDC14B (cell division cycle 14B)
- CDH19 (cadherin 19)
- CDK17 (cyclin dependent kinase 17)
- CDK5RAP3 (CDK5 regulatory subunit associated protein 3)
- CENPM (centromere protein M)
- CEP164 (centrosomal protein 164)
- CLSTN1 (calsyntenin 1)
- CNOT6 (CCR4-NOT transcription complex subunit 6)
- COPB2 (coat protein complex I subunit beta 2)
- CREBBP (CREB binding lysine acetyltransferase)
- CTNNA1 (catenin alpha 1)
- CYP3A43 (cytochrome P450 family 3 subfamily A member 43)
- DNAH9 (dynein axonemal heavy chain 9)
- DOC2B (double C2 domain beta)
- DYRK1B (dual specificity tyrosine phosphorylation regulated kinase 1B)
- ELK1 (ETS transcription factor ELK1)
- ENPP1 (ectonucleotide pyrophosphatase/phosphodiesterase 1)
- EPOR (erythropoietin receptor)
- FRMD4B (FERM domain containing 4B)
- GAR1 (GAR1 ribonucleoprotein)
- GDI2 (GDP dissociation inhibitor 2)
- GNA14 (G protein subunit alpha 14)
- GPR22 (G protein-coupled receptor 22)
- GPRC5B (G protein-coupled receptor class C group 5 member B)
- GPX3 (glutathione peroxidase 3)
- GRN (granulin precursor)
- HEMK1 (HemK methyltransferase 1, mitochondrial release factors N(5)-glutamine)
- HLA-DRA (major histocompatibility complex, class II, DR alpha)
- HNRNPL (heterogeneous nuclear ribonucleoprotein L)
- KCNJ5 (potassium inwardly rectifying channel subfamily J member 5)
- KLHDC10 (kelch domain containing 10)
- LPGAT1 (lysophosphatidylglycerol acyltransferase 1)
- MEAK7 (MTOR associated protein MEAK7)
- MFNG (MFNG O-fucosylpeptide 3-beta-N-acetylglucosaminyltransferase)
- NALF2 (NALCN channel auxiliary factor 2)
- NOP14-AS1 (NOP14 antisense RNA 1)
- NQO2 (N-ribosyldihydronicotinamide:quinone dehydrogenase 2)
- NSUN5P1 (NSUN5 pseudogene 1)
- P4HA2 (prolyl 4-hydroxylase subunit alpha 2)
- PAK6 (p21 (RAC1) activated kinase 6)
- PCM1 (pericentriolar material 1)
- PEA15 (proliferation and apoptosis adaptor protein 15)
- PIK3C3 (phosphatidylinositol 3-kinase catalytic subunit type 3)
- PIK3R4 (phosphoinositide-3-kinase regulatory subunit 4)
- POLR2K (RNA polymerase II, I and III subunit K)
- PPP1R17 (protein phosphatase 1 regulatory subunit 17)
- PPP2R3C (protein phosphatase 2 regulatory subunit B''gamma)
- QTGAL (queuosine-tRNA galactosyltransferase)
- RAB11FIP2 (RAB11 family interacting protein 2)
- RBMS1 (RNA binding motif single stranded interacting protein 1)
- SMNDC1 (survival motor neuron domain containing 1)
- TMEM230 (transmembrane protein 230)
- TNFSF13 (TNF superfamily member 13)
- YWHAE (tyrosine 3-monooxygenase/tryptophan 5-monooxygenase activation protein epsilon)
- ZNF443 (zinc finger protein 443)
- ZNF451 (zinc finger protein 451)
